# Cell essential and growth restrictive genes in a TAPR1 (HAPSTR1) KO background in NALM-6, Mutation: HAPSTR1 (TAPR1) (ETG29035) KO

Organism: Homo sapiens
Source: BioGRID ORCS
Library: Toronto Knockout version 3 (TKOv3) (CRISPRn, knockout, Cas9)
Format: Pool, positive and negative selection
Genes scored: 18055
Analysis: DrugZ
Hit criterion: Score.1 (Z-score) < -4.1 OR Score.1 (Z-score) > 3.55
Study: Benslimane Y (2021), PMID 33660365

Genes with a negative GI score show a synthetic lethal interaction with TAPR1 KO|Genes with a positive GI score show a buffering interaction with TAPR1 KO

Hits (378):
BPNT1, PHIP, PRPS1, KIF18A, CFAP184, TERT, XPOT, IPO5, SRRT, ERG, PTGES3, POLE3, PALB2, SOX21, SRFBP1, INO80B, MED13L, SPTY2D1, MSL1, KPNA2, ADNP, DIS3L, KAT2A, LCMT2, CBX3,
SRRM2, MTHFD2, PSME3, UFL1, IPO4, DHX15, PHF6, DAP3, RPS19, HAUS3, HDAC8, EXOC3, ACD, RPS18, ZNF410, PSMA1, ACTR5, HSPB2, SERBP1, SRSF6, CCNG1, NUP62, RPS15A, EXOSC5, DRC9,
MTR, RPL30, PPM1D, BRWD1, LRRC46, RPS16, ZNF736, CSNK2A2, CA11, ZBTB17, EMSY, NKX2-1, TFAP4, BNIP1, TGM7, MAU2, ZMYM4, RHOA, ANKH, ATP6V0E1, EMILIN3, WIPF1, ALG3, GRAP2, UBE2O,
C1D, PAM, ALG8, DUS2, DGKG, NDUFV2, SSR3, TSR1, ALG12, LONP1, ATP2A3, LYRM4, TRIP13, CD74, FAM174A, AFF1, LSM10, THBS1, TBC1D2, DCTN4, TTC28, MAK16, NKX2-2, MED4, RPS27A,
BYSL, KLHDC7B, SEMG2, PAN2, PPP2R5C, CHCHD1, FLI1, EEF1AKMT1, EIF5B, H2BC13, NGLY1, NEIL1, MDM4, MMP26, CRCP, RTEL1, KCNG2, LRRC59, RPS3, WDR43, PSMD10, RAB11FIP5, DPM1, ANAPC16, IRF4,
SETD1B, SF3B2, HARS2, VIP, ASIP, ICMT, KRT19, RCC1, ALDH1L1, DLGAP3, NSMCE3, C1QTNF2, BOD1L2, ME3, PLA2G5, SOS1, GPR34, SGK2, AP4E1, NEUROG2, SIX2, ACAD10, ALKBH1, GATAD1, GNPDA1,
NCAPD2, SEC13, SHMT1, ATRX, CBFA2T3, NDUFA8, OSCAR, MRPL37, C1orf198, TMEM132A, NAA30, ZNF497, CD99L2, CMTM5, MBD2, DDA1, FSIP1, SHQ1, SPATA46, FNBP1, GMEB1, LSM6, CYTH4, OSBPL2, NDUFA3,
RAI1, CBX4, SLITRK5, ZFX, BRD9, CTIF, LOXL3, RPL18, RUNDC3B, TBC1D15, UBE2M, SMIM11, ALG5, DHX37, STX11, OOEP, SEC16B, CCT5, KLHL7, CPLANE1, CREG2, LRRC52, BCL2A1, INKA1, PPP2R3A,
ELF1, DBF4B, VNN1, RNF149, TSNAX, SNORC, CDH4, CHMP7, MBOAT2, RHOF, VOPP1, CEP78, SYNPO, NEK5, FBXO42, KBTBD7, MAN1A1, PHYH, TTPA, C9orf153, NALF1, ARF1, TLCD3A, FAM9A, KCNE2,
KIF20A, ZFC3H1, EDN1, EPM2A, SLC25A27, PHGDH, ZNRF3, AP4S1, CERKL, CFI, FAM181B, GKN1, GRPEL1, MARCHF8, SNX6, IFRD1, BBX, BIRC6, TSPAN8, OR1I1, ZNF256, ANO3, PAX2, ZFP36L2, ARID4A,
ASXL3, BMAL2, LGR5, MED16, RPS6KB2, CLDN2, FREM2, MCC, PROKR2, ZNF175, ABTB2, DDX23, FOXA1, RPP38-DT, TMEM273, C9orf57, KCTD17, CLIC5, SERPINA6, ABHD18, H2BC12, MORN4, ACKR4, GSTK1, CYP2A6,
SEPTIN6, ATP6V1C2, DOK3, ZBED6, TNFRSF14, NT5E, HEXIM1, KCNJ5-AS1, MFSD12, SLC17A8, DIRAS1, NDRG4, SEPTIN1, SPINK6, CCL24, PLS3, SPACA7, TMEM202, ZCCHC18, TMEM164, TTPAL, ZFHX4, LYPD6, DLX6, MARK4,
KIF14, SEC31B, ARNT, HAPSTR1, UBE2E1, DRG1, KRTAP4-5, CBLB, TRIQK, CPSF7, DOP1B, SLC6A14, NFYC, UBE2V2, EIF4A1, SKAP2, AMER1, MAP3K15, PLCB1, PSD, LURAP1, NAP1L1, ZNF148, ADGRV1, NRL,
ARID1B, EIF3E, ADH1B, EID3, PPP4R4, TRIB1, OR10AD1, WFDC9, CCN6, TRIM10, SLC20A1, PTOV1, TMEM78, NANS, ASF1A, IPPK, BAZ2A, FAM180B, ASS1, SERINC2, CNST, ERC2, CCN3, RUSC2, CRY2,
HNRNPLL, C2CD5, CERT1, RFX7, WDR11, SPP2, ANP32A, ZNF804B, ZSWIM2, LYPD1, ATF5, SPRED1, ZNF16, ZBTB38, ADIPOR2, RHOH, SLC38A6, CTNNBL1, TEX22, RB1, ELAVL1, KIF2A, MEMO1, FAM184A, PCGF1,
MBD1, DNTTIP1, PDS5B

Cells: NALM-6 (Pre-B Acute Lymphoblastic Leukemia Cell Line)
Setup: Timecourse, 15 Days, Mutation: HAPSTR1 (TAPR1) (ETG29035) KO
Phenotype: cell proliferation
